CRCGN015_MCF10A.TP53.M_24H:D14
Homo sapiens, Harmonizome dataset Carcinogenome Chemical Perturbation Carcinogenicity Signatures

1,1,1-trichloroethane, technical grade 32.81 um perturbation at 24 h in MCF10A.TP53.M (Carcinogenome)

Set type: small molecule perturbation
Association: gene-small molecule perturbation associations by differential expression of gene following small molecule perturbation
Measurement: gene expression by L1000 assay

Increased expression (107):
- CCDC92 (coiled-coil domain containing 92)
- CCP110 (centriolar coiled-coil protein 110)
- CCL2 (C-C motif chemokine ligand 2)
- CTR9 (CTR9 component of Paf1/RNA polymerase II complex)
- WIF1 (Wnt inhibitory factor 1)
- CH25H (cholesterol 25-hydroxylase)
- VGLL4 (vestigial like family member 4)
- COMP (cartilage oligomeric matrix protein)
- SIRT3 (sirtuin 3)
- KLHL9 (kelch like family member 9)
- PHKA1 (phosphorylase kinase regulatory subunit alpha 1)
- EPHA3 (EPH receptor A3)
- SEC61B (SEC61 translocon subunit beta)
- THADA (THADA armadillo repeat containing)
- OBI1 (ORC ubiquitin ligase 1)
- F7 (coagulation factor VII)
- MRPL17 (mitochondrial ribosomal protein L17)
- AGR2 (anterior gradient 2, protein disulphide isomerase family member)
- DEAF1 (DEAF1 transcription factor)
- SLIT2 (slit guidance ligand 2)
- ARHGAP19 (Rho GTPase activating protein 19)
- ZNF184 (zinc finger protein 184)
- NCK1 (NCK adaptor protein 1)
- COQ8A (coenzyme Q8A)
- TMEM267 (transmembrane protein 267)
- TBC1D2 (TBC1 domain family member 2)
- TALDO1 (transaldolase 1)
- TIAM1 (TIAM Rac1 associated GEF 1)
- BAALC (BAALC binder of MAP3K1 and KLF4)
- TIMM10B (translocase of inner mitochondrial membrane 10B)
- GPM6A (glycoprotein M6A)
- MBIP (MAP3K12 binding inhibitory protein 1)
- ALG9 (ALG9 alpha-1,2-mannosyltransferase)
- YIF1A (Yip1 interacting factor homolog A, membrane trafficking protein)
- TMEM9B (TMEM9 domain family member B)
- MEX3C (mex-3 RNA binding family member C)
- ZDHHC7 (zDHHC palmitoyltransferase 7)
- AP2M1 (adaptor related protein complex 2 subunit mu 1)
- DIRAS3 (DIRAS family GTPase 3)
- MEPCE (methylphosphate capping enzyme)
- BLVRA (biliverdin reductase A)
- ZNF226 (zinc finger protein 226)
- PHC2 (polyhomeotic homolog 2)
- POU4F1 (POU class 4 homeobox 1)
- TMPRSS11D (transmembrane serine protease 11D)
- CD151 (CD151 molecule (Raph blood group))
- THYN1 (thymocyte nuclear protein 1)
- ING1 (inhibitor of growth family member 1)
- MARCHF5 (membrane associated ring-CH-type finger 5)
- ZNHIT1 (zinc finger HIT-type containing 1)
- GLTP (glycolipid transfer protein)
- SACM1L (SAC1 like phosphatidylinositide phosphatase)
- RIC8A (RIC8 guanine nucleotide exchange factor A)
- ATP9A (ATPase phospholipid transporting 9A)
- FBXO3 (F-box protein 3)
- ARID4A (AT-rich interaction domain 4A)
- GPM6B (glycoprotein M6B)
- EMC2 (ER membrane protein complex subunit 2)
- IPO7 (importin 7)
- SNX24 (sorting nexin 24)
- DENND2D (DENN domain containing 2D)
- PMM1 (phosphomannomutase 1)
- FAM168A (family with sequence similarity 168 member A)
- CALCB (calcitonin related polypeptide beta)
- PIK3C2A (phosphatidylinositol-4-phosphate 3-kinase catalytic subunit type 2 alpha)
- CRIPT (CXXC repeat containing interactor of PDZ3 domain)
- ITGBL1 (integrin subunit beta like 1)
- SAC3D1 (SAC3 domain containing 1)
- GLUL (glutamate-ammonia ligase)
- ZNF189 (zinc finger protein 189)
- CRADD (CARD and death domain containing adaptor protein)
- DNAJC1 (DnaJ heat shock protein family (Hsp40) member C1)
- PEX12 (peroxisomal biogenesis factor 12)
- PPP2R5D (protein phosphatase 2 regulatory subunit B'delta)
- MAP1S (microtubule associated protein 1S)
- PENK (proenkephalin)
- MED7 (mediator complex subunit 7)
- EXD2 (exonuclease 3'-5' domain containing 2)
- SERINC5 (serine incorporator 5)
- HNRNPF (heterogeneous nuclear ribonucleoprotein F)
- VAMP5 (vesicle associated membrane protein 5)
- BTN3A2 (butyrophilin subfamily 3 member A2)
- MPV17L-BMERB1 (MPV17L-BMERB1 readthrough)
- SIX1 (SIX homeobox 1)
- NPC1 (NPC intracellular cholesterol transporter 1)
- SLC35H1 (solute carrier family 35 member H1)
- NDUFAF1 (NADH:ubiquinone oxidoreductase complex assembly factor 1)
- SIK3 (SIK family kinase 3)
- RBM48 (RNA binding motif protein 48)
- UAP1 (UDP-N-acetylglucosamine pyrophosphorylase 1)
- COLGALT1 (collagen beta(1-O)galactosyltransferase 1)
- XPA (XPA, DNA damage recognition and repair factor)
- DPF2 (double PHD fingers 2)
- RMI1 (RecQ mediated genome instability 1)
- RPH3AL (rabphilin 3A like (without C2 domains))
- TUT7 (terminal uridylyl transferase 7)
- PHF2 (PHD finger protein 2)
- PMP2 (peripheral myelin protein 2)
- GOLPH3L (golgi phosphoprotein 3 like)
- PI3 (peptidase inhibitor 3)
- SLC9D1 (solute carrier family 9 member D1)
- TAF12 (TATA-box binding protein associated factor 12)
- CUEDC2 (CUE domain containing 2)
- GOLGA6L9 (golgin A6 family like 9)
- MCUR1 (mitochondrial calcium uniporter regulator 1)
- SPG21 (SPG21 abhydrolase domain containing, maspardin)
- ITPKC (inositol-trisphosphate 3-kinase C)

Decreased expression (105):
PMM2, SUPV3L1, TUBB6, COG2, CAB39, DNM1L, YARS2, LYPLA1, IARS2, NGRN, C1QBP, CDC45, MCAM, DNAJC11, PTK2, ITGB7, TSPOAP1, SNX7, PKP2, LSM5, CAPRIN2, ACTG2, CARD10, ACKR3, FKBP9,
SAMHD1, RAB3GAP2, PPP1R17, QRICH1, AMIGO2, H1-4, ARHGEF28, WNT7A, KBTBD2, KLHL11, H1-3, NOP2, SLC38A2, OSTM1, UPP1, WNT11, CAPN2, DDX47, KLF11, BCS1L, PRRG2, LPAR3, MRPL15, PHACTR1, NLGN3,
TAF13, EBLN2, DDX11, PLN, RRP15, ITGA7, CHD1L, SMPD4, KLK14, BMP2K, DCT, NDUFS1, DHX16, TNFRSF25, PISD, NEUROD1, FARP2, SOCS4, UGT2A3, EPHA4, SINHCAF, MYOG, CD22, BASP1, HDHD5,
IFI6, DHX35, BICD1, HOMER3, PSMD6, NSMAF, SLC1A6, LYPLA1-TCEA1, NXPH4, PLAAT3, SHANK1, CCL11, RASGRP1, SCN2B, PYCARD, SLC20A1, TRIM11, CSTF2, ZP2, SNAPC4, NXPH3, MRPS10, ST8SIA2, SGK1, ADM2,
INA, CRLF2, ADAMDEC1, COPS7B, EIPR1
